Organism: Homo sapiens
Source: Harmonizome dataset Tahoe Therapeutics Tahoe 100M Perturbation Atlas
Set type: drug perturbation
Association: gene-drug perturbation associations by differential expression of gene following drug perturbation
Measurement: gene expression by RNA-seq

Increased expression (100):
- PABPC1 (poly(A) binding protein cytoplasmic 1)
- RPS4Y1 (ribosomal protein S4 Y-linked 1)
- ERO1A (endoplasmic reticulum oxidoreductase 1 alpha)
- WDR43 (WD repeat domain 43)
- PPP3CA (protein phosphatase 3 catalytic subunit alpha)
- MKLN1 (muskelin 1)
- PTK2 (protein tyrosine kinase 2)
- MCL1 (MCL1 apoptosis regulator, BCL2 family member)
- ZFAND3 (zinc finger AN1-type containing 3)
- HSP90AA1 (heat shock protein 90 alpha family class A member 1)
- ERBIN (erbb2 interacting protein)
- ERRFI1 (ERBB receptor feedback inhibitor 1)
- COPA (coat protein complex I subunit alpha)
- FMNL2 (formin like 2)
- KHDC4 (KH domain containing 4, pre-mRNA splicing factor)
- DSCAM (DS cell adhesion molecule)
- TRA2A (transformer 2 alpha homolog)
- BHLHE40 (basic helix-loop-helix family member e40)
- VMP1 (vacuole membrane protein 1)
- PPP2R2A (protein phosphatase 2 regulatory subunit Balpha)
- UBASH3B (ubiquitin associated and SH3 domain containing B)
- TPD52 (tumor protein D52)
- SETD5 (SET domain containing 5)
- YME1L1 (YME1 like 1 ATPase)
- SLC38A2 (solute carrier family 38 member 2)
- HDAC9 (histone deacetylase 9)
- NFAT5 (nuclear factor of activated T cells 5)
- HNRNPA1 (heterogeneous nuclear ribonucleoprotein A1)
- RBM25 (RNA binding motif protein 25)
- DYNC1H1 (dynein cytoplasmic 1 heavy chain 1)
- RAB1A (RAB1A, member RAS oncogene family)
- SRGAP1 (SLIT-ROBO Rho GTPase activating protein 1)
- PUM1 (pumilio RNA binding family member 1)
- WAC (WW domain containing adaptor with coiled-coil)
- NEDD4L (NEDD4 like E3 ubiquitin protein ligase)
- CNOT1 (CCR4-NOT transcription complex subunit 1)
- VIM (vimentin)
- DENND4A (DENN domain containing 4A)
- HERC4 (HECT and RLD domain containing E3 ubiquitin protein ligase 4)
- ASH1L (ASH1 like histone lysine methyltransferase)
- NUP58 (nucleoporin 58)
- KLF6 (KLF transcription factor 6)
- RBM39 (RNA binding motif protein 39)
- GPRC5A (G protein-coupled receptor class C group 5 member A)
- USP36 (ubiquitin specific peptidase 36)
- NOP58 (NOP58 ribonucleoprotein)
- NOL10 (nucleolar protein 10)
- AP2B1 (adaptor related protein complex 2 subunit beta 1)
- RERE (arginine-glutamic acid dipeptide repeats)
- PAWR (pro-apoptotic WT1 regulator)
- FAM168A (family with sequence similarity 168 member A)
- TMEM87A (transmembrane protein 87A)
- COG5 (component of oligomeric golgi complex 5)
- APP (amyloid beta precursor protein)
- PSME4 (proteasome activator subunit 4)
- CRIM1 (cysteine rich transmembrane BMP regulator 1)
- FLNB (filamin B)
- MARCHF6 (membrane associated ring-CH-type finger 6)
- PPP1R15A (protein phosphatase 1 regulatory subunit 15A)
- SYNCRIP (synaptotagmin binding cytoplasmic RNA interacting protein)
- YWHAE (tyrosine 3-monooxygenase/tryptophan 5-monooxygenase activation protein epsilon)
- CALU (calumenin)
- SPAG9 (sperm associated antigen 9)
- RBPJ (recombination signal binding protein for immunoglobulin kappa J region)
- KDM3A (lysine demethylase 3A)
- AKAP13 (A-kinase anchoring protein 13)
- CCNL1 (cyclin L1)
- CHN1 (chimerin 1)
- TRIO (trio Rho guanine nucleotide exchange factor)
- KMT2E (lysine methyltransferase 2E (inactive))
- IGF2 (insulin like growth factor 2)
- MLLT10 (MLLT10 histone lysine methyltransferase DOT1L cofactor)
- MAP3K20 (mitogen-activated protein kinase kinase kinase 20)
- RICTOR (RPTOR independent companion of MTOR complex 2)
- SLC25A5 (solute carrier family 25 member 5)
- MRTFA (myocardin related transcription factor A)
- SIPA1L1 (signal induced proliferation associated 1 like 1)
- EIF1 (eukaryotic translation initiation factor 1)
- LOC102724023 (glutamine amidotransferase class 1 domain containing 3B)
- HNRNPA2B1 (heterogeneous nuclear ribonucleoprotein A2/B1)
- SF3B2 (splicing factor 3b subunit 2)
- MORF4L1 (mortality factor 4 like 1)
- ACTN1 (actinin alpha 1)
- TBL1XR1 (TBL1X/Y related 1)
- ACTG1 (actin gamma 1)
- RASAL2 (RAS protein activator like 2)
- GOLT1B (golgi transport 1B)
- WIPF2 (WAS/WASL interacting protein family member 2)
- INO80 (INO80 complex ATPase subunit)
- MSN (moesin)
- ARIH1 (ariadne RBR E3 ubiquitin protein ligase 1)
- ANKRD11 (ankyrin repeat domain 11)
- SMURF2 (SMAD specific E3 ubiquitin protein ligase 2)
- IGFBP3 (insulin like growth factor binding protein 3)
- MYH9 (myosin heavy chain 9)
- ZNF292 (zinc finger protein 292)
- MTMR3 (myotubularin related protein 3)
- STAT3 (signal transducer and activator of transcription 3)
- EWSR1 (EWS RNA binding protein 1)
- SLC4A7 (solute carrier family 4 member 7)

Decreased expression (100):
PDE4D, PM20D1, ROBO2, GAPDH, GRAMD1B, POTEF, RPS2, RPL19, HSP90AB1, RPLP1, LANCL1, AKAP12, WWOX, IER3, RPS6, RPS8, RPS12, TMSB10, TXNRD1, RPL4, FTH1, PDIA3, ENO1, CYP24A1, CDCP1,
HSPA5, TPM3, NQO1, IMMP2L, RPL12, NNMT, CCL5, RSPO3, UBB, YWHAZ, RPL38, DST, MAP1B, TFPI, NR4A2, EGR1, KANSL1L, TM4SF1, HMGB1, LGALS1, SQSTM1, CALM1, ACTR2, ASPH, PFN1,
GOLGB1, GSTP1, YBX1, HSP90B1, KIF5B, RPL6, CENPF, RPS20, PDE10A, RPS17, EXOC6B, DOCK3, PRDX1, LGALS12, EHBP1, ZSWIM6, TAS2R14, MATR3, PITPNC1, ARID1B, RABGAP1L, FGG, ZBTB20, CCT5, TPM1,
TMOD3, S100A11, RPL9, ADAR, EXOC4, ANXA2, TMEM123, TUBA1B, PSMA7, HDGFL3, SMYD3, APBB2, GPHN, GALNT2, RACK1, UBA52, MYO9A, RPS27A, PSMA4, TDP2, TUBB4B, PTP4A1, TCEAL4, BCAS3, EPGN

Gene list: Atazanavir (sulfate)_NCI-H2030
Atazanavir (sulfate) perturbation in NCI-H2030 cell line (Tahoe Therapeutics)
